Organism: Homo sapiens
Source: Enrichr library LINCS L1000 Chem Pert
Set type: genes differentially expressed after treatment with a drug or compound
Resource: https://clue.io/

Up-regulated or higher (121):
ABCB9 ABCC2 ABCG1 ABHD2 ADCK2 AFP AKR1B1 AMZ2 AP2S1 AR ARL4D ATG4B ATP2B2 ATP6V1E1 AURKA BATF BBX BSPRY BTD BTF3P11 BTNL2 CALM1 CALU CASP1 CCDC25
CDC14B CDK19 CEP135 CEP72 CFH CGA CHI3L1 CLDN7 CLEC16A COG7 COL1A1 COMMD4 COPZ2 CORO1A CTRB2 CYP46A1 CYP51A1 DAP DCTN5 DDX28 DHFR DICER1 DIXDC1 DSG2 ECD
EDDM3A EMC7 ENPP1 ERG FAH FAM234B FAM30A FKBP4 GK2 HDGFL3 HMBS HMOX1 HSP90B1 IFNA2 IGFBP1 IL13RA1 IL16 IL17RC ITGA2B ITGB3 ITSN1 JAK3 KAZN KDM4C KIF5C
LARP1 MAP3K3 MBNL1 MELK MIS18A MVB12B NOX4 NPFFR1 NR0B1 NR0B2 NREP NUBP1 NUSAP1 OGG1 PHKB PIP4K2C PKLR PLXNA1 PNKP PPIG PPP1CC PRDM13 PRKAG2 PTK2B PTMA
RETREG2 RPL39L SF3B4 SLC14A2 SMG7-AS1 SMYD3 SPX ST18 STIMATE TADA3 TAPBPL TBC1D1 TFCP2 TJAP1 TMEM109 TMEM97 TRIM13 UBE2C UBE2L6 UBE3B ZNF586

Down-regulated or lower (113):
CEP97, NUS1P3, ACAA2, ZNF862, TBC1D31, CLPP, SFRP1, DNAH3, DENR, TANC2, ZNHIT6, RECK, ERAP1, COPB2, DPYD, ZNHIT3, MISP, KHDRBS1, GYS1, AGXT, BLOC1S1, CD3E, CHIC2, CFLAR, DCAF7,
EPOR, NOS2, GATA3, GNAO1, DRD1, CPNE6, BAIAP3, ZNF83, ATP9A, FH, ANK1, BBS4, CNOT4, LRPAP1, MUC1, PRR5, ABCC8, SNHG20, ASAP2, COCH, IFNW1, C2orf72, BMP3, CD209, BABAM2,
CD33, NOSIP, ZNF148, BHMT2, LINC00588, SRCAP, ALG12, COL8A1, MAPKBP1, CNOT7, GNRHR, HLA-DQB1, PWP1, AKR1A1, CADM3, ANAPC5, HBB, ABHD6, DNAAF2, ZNF821, AFF1, FDFT1, ITIH3, HLA-DRA, BAHCC1,
AP3D1, TALDO1, CAMK2B, ZNF783, BLNK, GRIK3, HTR5A, TLE6, CHN2, CD7, ARHGAP32, EIF3M, ZNF79, PIK3R4, EFNA4, AHCYL2, BBIP1, CTAG2, ATF2, DNMT1, PHKG2, CYP3A43, CACYBP, ZNHIT2, EIF5A,
DPM3, ARHGAP33, SUGCT, F3, DTNB, CELF2, ZNF787, ULK2, FPGS, NRF1, AKAP9, CYP1A2, AKIRIN2-AS1

Gene list: CPC006 SKLU1 6H-mln2238-10.0
